Organism: Homo sapiens
Source: Enrichr library LINCS L1000 Chem Pert
Set type: genes differentially expressed after treatment with a drug or compound
Resource: https://clue.io/

Up-regulated or higher (41):
- EHD2 (EH domain containing 2)
- LPCAT4 (lysophosphatidylcholine acyltransferase 4)
- COPZ2 (coat protein complex I subunit zeta 2)
- RHO (rhodopsin)
- PPFIBP2 (PPFIB scaffold protein 2)
- CPN2 (carboxypeptidase N subunit 2)
- GNAT1 (G protein subunit alpha transducin 1)
- SHTN1 (shootin 1)
- EAPP (E2F associated phosphoprotein)
- ADAM11 (ADAM metallopeptidase domain 11)
- HYOU1 (hypoxia up-regulated 1)
- PSMA7 (proteasome 20S subunit alpha 7)
- QKI (QKI, KH domain containing RNA binding)
- INPP5D (inositol polyphosphate-5-phosphatase D)
- ZNF821 (zinc finger protein 821)
- ASAP2 (ArfGAP with SH3 domain, ankyrin repeat and PH domain 2)
- ANK1 (ankyrin 1)
- ARHGAP6 (Rho GTPase activating protein 6)
- ADRA2B (adrenoceptor alpha 2B)
- LRPAP1 (LDL receptor related protein associated protein 1)
- PPIA (peptidylprolyl isomerase A)
- ICAM2 (intercellular adhesion molecule 2)
- POU5F1P4 (POU class 5 homeobox 1 pseudogene 4)
- TCF12 (transcription factor 12)
- ANO10 (anoctamin 10)
- IER3IP1 (immediate early response 3 interacting protein 1)
- TAX1BP1 (Tax1 binding protein 1)
- CAPN1 (calpain 1)
- CASC3 (CASC3 exon junction complex subunit)
- OXA1L (OXA1L mitochondrial inner membrane insertase)
- IL22RA1 (interleukin 22 receptor subunit alpha 1)
- PTPN21 (protein tyrosine phosphatase non-receptor type 21)
- PDE4DIP (phosphodiesterase 4D interacting protein)
- CACNG5 (calcium voltage-gated channel auxiliary subunit gamma 5)
- PRNP (prion protein (Kanno blood group))
- OR1D2 (olfactory receptor family 1 subfamily D member 2)
- ZNF83 (zinc finger protein 83)
- NPHP4 (nephrocystin 4)
- SMNDC1 (survival motor neuron domain containing 1)
- KDM4B (lysine demethylase 4B)
- PRDM5 (PR/SET domain 5)

Down-regulated or lower (65):
- ABHD2 (abhydrolase domain containing 2, acylglycerol lipase)
- ACSL5 (acyl-CoA synthetase long chain family member 5)
- ALDH9A1 (aldehyde dehydrogenase 9 family member A1)
- ALDOA (aldolase, fructose-bisphosphate A)
- AMT (aminomethyltransferase)
- AMZ2 (archaelysin family metallopeptidase 2)
- ANGPT1 (angiopoietin 1)
- ANKS1A (ankyrin repeat and sterile alpha motif domain containing 1A)
- ASIC1 (acid sensing ion channel subunit 1)
- ATP5PO (ATP synthase peripheral stalk subunit OSCP)
- ATRX (ATRX chromatin remodeler)
- BMP1 (bone morphogenetic protein 1)
- BSPRY (B-box and SPRY domain containing)
- BTC (betacellulin)
- C9 (complement C9)
- CBLB (Cbl proto-oncogene B)
- CCDC25 (coiled-coil domain containing 25)
- CCND3 (cyclin D3)
- CDC45 (cell division cycle 45)
- CDKN1C (cyclin dependent kinase inhibitor 1C)
- CENPC (centromere protein C)
- CFLAR (CASP8 and FADD like apoptosis regulator)
- CIB2 (calcium and integrin binding family member 2)
- CINP (cyclin dependent kinase 2 interacting protein)
- CLEC1B (C-type lectin domain family 1 member B)
- COG7 (component of oligomeric golgi complex 7)
- CREBL2 (cAMP responsive element binding protein like 2)
- CYP2A7 (cytochrome P450 family 2 subfamily A member 7)
- DICER1 (dicer 1, ribonuclease III)
- DNAJB4 (DnaJ heat shock protein family (Hsp40) member B4)
- DOCK6 (dedicator of cytokinesis 6)
- EHD1 (EH domain containing 1)
- EML3 (EMAP like 3)
- ERMP1 (endoplasmic reticulum metallopeptidase 1)
- ESS2 (ess-2 spliceosome associated protein)
- FAM120A (family with sequence similarity 120 member A)
- FDFT1 (farnesyl-diphosphate farnesyltransferase 1)
- GAPDH (glyceraldehyde-3-phosphate dehydrogenase)
- GINS2 (GINS complex subunit 2)
- GPRASP3 (G protein-coupled receptor associated sorting protein family member 3)
- HADHA (hydroxyacyl-CoA dehydrogenase trifunctional multienzyme complex subunit alpha)
- HFE (homeostatic iron regulator)
- HPRT1 (hypoxanthine phosphoribosyltransferase 1)
- HSPH1 (heat shock protein family H (Hsp110) member 1)
- IDH2 (isocitrate dehydrogenase (NADP(+)) 2)
- IGHM (immunoglobulin heavy constant mu)
- KLHL21 (kelch like family member 21)
- MELK (maternal embryonic leucine zipper kinase)
- MMP1 (matrix metallopeptidase 1)
- NOP14-AS1 (NOP14 antisense RNA 1)
- NUDT21 (nudix hydrolase 21)
- PHGDH (phosphoglycerate dehydrogenase)
- RETREG2 (reticulophagy regulator family member 2)
- SCP2 (sterol carrier protein 2)
- SNHG20 (small nucleolar RNA host gene 20)
- TIMP2 (TIMP metallopeptidase inhibitor 2)
- TP53BP1 (tumor protein p53 binding protein 1)
- TRMT5 (tRNA methyltransferase 5)
- USP14 (ubiquitin specific peptidase 14)
- WWC2 (WW and C2 domain containing 2)
- ZNF586 (zinc finger protein 586)
- ZNF783 (zinc finger protein 783)
- ZNF79 (zinc finger protein 79)
- ZNHIT2 (zinc finger HIT-type containing 2)
- ZNHIT6 (zinc finger HIT-type containing 6)

Gene list: CPC013 HA1E 6H-np-010914-10.0
